Organism: Homo sapiens
Source: CM4AI KOLF21J CRISPRi Gene Perturbation Atlas, Harmonizome

Up-regulated genes (267):
A3GALT2, ABCA2, ABCA9, ABHD1, ABHD15, ACTA1, ACTA2, ADAM2, ADAMTS15, ADGRE3, AGBL4, AMDHD1, ANKRD55, ANXA9, AOC3, APLN, APMAP, APOL1, ARIH2, ARMCX5, ARSF, ASMT, ASPHD2, ATAD3C, ATP10B,
ATP8B4, AURKC, BHLHE40, BIRC2, BRCA1, BSX, C11orf42, C16orf78, C1QTNF2, C2CD4B, C5orf46, CAPZA2, CASQ2, CASS4, CATSPERD, CATSPERQ, CCDC183, CDH12, CFAP299, CFAP73, CFP, CHP1, CIITA, CLUL1, CMTM2,
CNTN5, CPLX3, CRYBA1, CSPG4, CTAGE4, CTCFL, CTF1, DAPL1, DDX39A, DEPDC7, DEPP1, DLGAP5, DLL1, DNAAF6, DNAAF8, DNAH1, DNTTIP2, DPEP1, DSC2, DTX4, DUSP15, ECT2L, EDAR, EPHA10, EQTN,
ERFL, ERICH6B, FAM178B, FAM86B2, FGF16, FLNC, FNDC7, GBP3, GC, GCM1, GDA, GFAP, GJA4, GLIPR1L1, GNRHR, GOLGA6L7, GOLGA8A, GOLGB1, GPR146, GPR179, GRB7, H2AC1, HAO2, HAVCR1, HGD,
HMGCLL1, HRCT1, HSD17B13, ICAM1, ICAM4, IER5, IFITM10, IGFBP3, INPP1, IP6K1, IRX1, IRX4, ISG20L2, ITGA10, ITGA11, JPH4, KCNE2, KEL, KIAA2012, KITLG, KLC3, KLHDC2, KLHL35, KLK13, KLK14,
KLRK1, KRT15, KRT17, LAMC3, LAMP5, LDB3, LDLRAD2, LIX1, LMO1, LMX1B, LOC124902694, LOC124906010, LRIT3, LRRC10B, LRRC3C, LRRC51, LRRFIP1, LSM1, MAFK, MAGEA4, MAP1LC3C, MARCHF9, MFAP4, MINAR2, MMP3,
MOGAT3, MRPS28, MRPS34, MTERF2, MTTP, MYL12A, NIBAN3, NMU, NOBOX, NOL3, NPFF, NPIPB9, NRXN1, NSUN6, OAZ2, OAZ3, OR2A1, OR2B6, OSR2, OVOL1, OXT, PABPC4L, PADI4, PAQR4, PAWR,
PCDHA11, PCDHGB7, PCDHGC3, PDCD7, PDF, PDYN, PELI1, PENK, PFN1, PGBD1, PIRT, PKP3, PNOC, POSTN, PPP1R3D, PPP2R2A, PRKCG, PRTN3, PSD4, PYDC5, RAB11A, RAB9B, RASD1, RASSF9, RBM24,
RNF6, RSAD1, RTL6, RXFP1, S100A11, SH3TC2, SHPRH, SHTN1, SIAH3, SLC10A2, SLC22A1, SLC22A16, SLC22A9, SLC26A7, SLC46A1, SLC6A11, SLC7A14, SMTNL2, SNAI2, SNRPE, SNX4, SPATA9, SPEF2, SRFBP1, SSTR5,
STAG2, STAP1, STYXL2, SYNDIG1, SYTL4, TAS2R31, TBXA2R, TCF21, TCIRG1, TGFBR3L, THRA, TMEM132E, TMEM150B, TMEM192, TMEM217, TMEM236, TMEM31, TMPRSS4, TNFRSF6B, TNN, TOM1L2, TOX2, TP73, TTBK1, TTC16,
TUBA4B, TUBB1, UBQLNL, UBTD2, USP6NL, VSTM2L, WNT3A, ZAN, ZBTB7B, ZDHHC11B, ZMYM6, ZNF324B, ZNF385B, ZNF468, ZNF549, ZNF688, ZNF816

Silenced gene: KANK2
